BRD-K65814004_Diphenyleneiodonium chloride_HA1E_24.0_h_10.0_um
Homo sapiens, Harmonizome dataset LINCS L1000 CMAP Signatures of Differentially Expressed Genes for Small Molecules

Set type: small molecule perturbation
Association: gene-small molecule associations by differential expression of gene following small molecule perturbation
Measurement: gene expression by L1000 assay

Increased expression (67):
ARID4B, FCGRT, WIF1, DDB2, ACADVL, SULT1A1, ZDHHC11, 1060P11.3, RASSF2, PFKM, COX17, CCND3, BAMBI, VAV3, LIMCH1, GRN, BCL6, LAMP3, PNMA2, PTPRE, DUSP4, PLS1, TPD52, SPRR1B, CA11,
NRN1, DUSP6, IGFBP2, CDKN1A, GOLGA8A, PAN2, PLCB4, S100A8, CD163, SERPINI1, ENO2, HMOX1, PAX5, CDK19, CYFIP2, DNAJC12, BNIP3, UCP2, CXCL14, EDEM1, GCH1, SPAG4, TCEA2, ZNF331, BCL11A,
VAMP1, TCIM, TFPI2, PRKCB, SSBP2, HAT1, MYO6, ATF5, SORL1, HBEGF, CCDC69, FUCA1, GLRX, PI3, PRAME, MEGF9, ATP5IF1

Decreased expression (85):
- ADAM12 (ADAM metallopeptidase domain 12)
- AEBP1 (AE binding protein 1)
- ALDH1A1 (aldehyde dehydrogenase 1 family member A1)
- ANPEP (alanyl aminopeptidase, membrane)
- BGN (biglycan)
- BZW2 (basic leucine zipper and W2 domains 2)
- CALB1 (calbindin 1)
- CALD1 (caldesmon 1)
- CALML5 (calmodulin like 5)
- CAPG (capping actin protein, gelsolin like)
- CAV1 (caveolin 1)
- CAV2 (caveolin 2)
- CAVIN1 (caveolae associated protein 1)
- CAVIN3 (caveolae associated protein 3)
- CBR3 (carbonyl reductase 3)
- CD58 (CD58 molecule)
- CILP (cartilage intermediate layer protein)
- CKAP4 (cytoskeleton associated protein 4)
- COL14A1 (collagen type XIV alpha 1 chain)
- COL1A1 (collagen type I alpha 1 chain)
- COL6A1 (collagen type VI alpha 1 chain)
- COMP (cartilage oligomeric matrix protein)
- CXCL12 (C-X-C motif chemokine ligand 12)
- DCN (decorin)
- DEFB1 (defensin beta 1)
- DPYSL3 (dihydropyrimidinase like 3)
- EGF (epidermal growth factor)
- EGFR (epidermal growth factor receptor)
- EHF (ETS homologous factor)
- EIF4EBP1 (eukaryotic translation initiation factor 4E binding protein 1)
- ENPP2 (ectonucleotide pyrophosphatase/phosphodiesterase 2)
- EPHA3 (EPH receptor A3)
- FAP (fibroblast activation protein alpha)
- FBN1 (fibrillin 1)
- FN1 (fibronectin 1)
- GAS6 (growth arrest specific 6)
- GBP1 (guanylate binding protein 1)
- HERPUD1 (homocysteine inducible ER protein with ubiquitin like domain 1)
- ID4 (inhibitor of DNA binding 4)
- IGFBP3 (insulin like growth factor binding protein 3)
- IL1R1 (interleukin 1 receptor type 1)
- INSIG1 (insulin induced gene 1)
- KCTD12 (potassium channel tetramerization domain containing 12)
- KDELR3 (KDEL endoplasmic reticulum protein retention receptor 3)
- KLF6 (KLF transcription factor 6)
- LDLR (low density lipoprotein receptor)
- LGALS3 (galectin 3)
- LOX (lysyl oxidase)
- LOXL1 (lysyl oxidase like 1)
- LRRC17 (leucine rich repeat containing 17)
- MARCKS (myristoylated alanine rich protein kinase C substrate)
- MCUR1 (mitochondrial calcium uniporter regulator 1)
- MFAP5 (microfibril associated protein 5)
- MGP (matrix Gla protein)
- MSLN (mesothelin)
- MYC (MYC proto-oncogene, bHLH transcription factor)
- NAV3 (neuron navigator 3)
- OLFML3 (olfactomedin like 3)
- PALLD (palladin, cytoskeletal associated protein)
- PDLIM5 (PDZ and LIM domain 5)
- PEA15 (proliferation and apoptosis adaptor protein 15)
- PHGDH (phosphoglycerate dehydrogenase)
- PLAU (plasminogen activator, urokinase)
- PLPP3 (phospholipid phosphatase 3)
- PRRX1 (paired related homeobox 1)
- PSAT1 (phosphoserine aminotransferase 1)
- PWP1 (PWP1 homolog, endonuclein)
- PYCR1 (pyrroline-5-carboxylate reductase 1)
- RARRES1 (retinoic acid receptor responder 1)
- RIOX2 (ribosomal oxygenase 2)
- RPL38 (ribosomal protein L38)
- RSU1 (Ras suppressor protein 1)
- S100A6 (S100 calcium binding protein A6)
- SCD (stearoyl-CoA desaturase)
- SEPTIN11 (septin 11)
- SERPINE1 (serpin family E member 1)
- SFRP4 (secreted frizzled related protein 4)
- SNAI2 (snail family transcriptional repressor 2)
- SORD (sorbitol dehydrogenase)
- SQLE (squalene epoxidase)
- THBS2 (thrombospondin 2)
- THY1 (Thy-1 cell surface antigen)
- TNFRSF11B (TNF receptor superfamily member 11b)
- UCK2 (uridine-cytidine kinase 2)
- VCAM1 (vascular cell adhesion molecule 1)
